Organism: Homo sapiens
Source: CM4AI KOLF21J CRISPRi Gene Perturbation Atlas, Harmonizome

Up-regulated genes (251):
AANAT ABHD15 ADCY4 AKR1D1 ALKBH5 ALOXE3 ANGEL2 ANKK1 ANXA3 AOC1 AP1AR AP4E1 APOA1 APOBEC3H AQP7 ARHGAP40 ARPC5L ARRDC1 ASCL3 ATP13A4 ATP6V0D2 B3GNT4 B3GNT8 BCLAF1 BEST3
BMP5 BTNL9 C11orf42 C1orf105 C8orf74 CALML5 CCDC87 CCN3 CCNL2 CD48 CDC37L1 CDH26 CDK5R2 CELF3 CFAP221 CH25H CHI3L1 CHST7 CLCA4 CLCF1 CLDN2 CMPK2 CNIH2 CNOT8 COG3
COL8A1 CORT COX4I2 CPO CRYZL2P-SEC16B CSE1L CSF1R CST9 CXorf65 CYP27B1 CYP4F22 DDX47 DEFB131B DEPDC1 DKK2 DLGAP4 DNAAF8 DNAH12 DND1 EFCAB9 ELK1 ENPP2 FAM167B FAM240C FAM3D
FANCI FANCL FBXW11 FCMR FER1L6 FGD2 FGL2 FIBP FIGLA FKBP6 FNDC1 FPR1 GADL1 GART GBP3 GLOD5 GLRB GLT6D1 GNPAT GNRHR GOLGA8K HAMP HAPLN1 HCFC1 HHLA2
HMGB4 HNRNPU HP HSPB9 IFNE IL4 IMPG2 INSYN1 INTS13 ISLR ITFG2 ITGAM ITGB8 ITIH2 IZUMO1 JSRP1 KCNF1 KCNK15 KCNMA1 KCNN4 KIF1C KLHL33 KRT222 KRTCAP3 LAMB4
LCN2 LMNA LPA LPCAT3 LRRC45 LY96 LYL1 MAB21L1 MAB21L2 MEIOB MFAP4 MFHAS1 MFNG MICOS10-NBL1 MSANTD5 MSR1 MTERF4 MTSS2 MYOC NAP1L3 NAT2 NIBAN3 NMBR NR1H4 NREP
NT5C1A NUDT13 OAZ1 OOSP1 OR7D2 ORM2 PABPC1L2A PADI6 PARP3 PAX7 PCDHAC2 PCDHB11 PCDHGB5 PCGF6 PDE3B PDGFRL PFKP PGA4 PGAM5 PIWIL1 PIWIL2 PKD2L1 PODN POU2AF1 POU4F3
PPIG PPP3CA PRB2 PRDM6 PRR18 PRR20G PRSS55 PSMB2 PUM2 PVRIG PYGL RASGRF2 RBM24 REELD1 RFPL3 RGPD3 RHOG RNF112 RPA4 RRN3 RSAD2 RSPH6A SCGB3A1 SCMH1 SELENOK
SERPINA12 SHD SHISA7 SIGLEC16 SLC10A6 SLC22A25 SLC6A2 SLC71A1 SMIM9 SOX18 SPATA9 SPATS2L SPDYE6 SPEGNB SPINT3 SPMIP9 SRPRB ST6GALNAC2 STAC2 STAG2 SUN3 TAT TBC1D10C TBL1XR1 TBX3
TCEA3 TEX38 TFIP11 TIFAB TMEM176A TMEM176B TMEM217 TMEM61 TMPRSS11F TP63 TPPP2 TRPM8 TTC24 USP36 UTS2 VWC2L WFDC10A ZEB2 ZG16B ZKSCAN3 ZNF106 ZNF354C ZNF436 ZNF441 ZNF512
ZNF804B

Silenced gene: SLC19A1
